Set: Up-regulated Genes In Hippocampus Of 10 Mon HD Q175 Mice Vs Q20 GSE73503
Species: Mus musculus
Database: Enrichr library HDSigDB Mouse 2021
Study: GSE73503
Set type: gene signatures collected for Huntington's disease research
Resource: https://www.hdinhd.org/

Genes (508):
Hjurp, Vwa3a, Acox3, Ggact, Spag6l, Ech1, Rsad1, Rsad2, Atp11a, Prdx4, Lamc2, Rrbp1, Rnf213, Ndufv3, Prim2, Fat1, Cyp4x1, Cbx2, Dmgdh, Rspo3, Spg11, Cemip2, Bche, Mgat5b, Cbx4,
Emilin2, Acy3, Capsl, Pdzrn4, Chrnb4, Tbc1d9b, Xaf1, Tshz1, Psme1, Fahd2a, Ablim3, Vwa5b1, Uckl1, Gsn, Rftn1, Plxnb3, Cdc14b, Usp18, Ralgps1, Rest, Polr3d, Tbc1d16, Zyx, Tmc3, Gng11,
Wls, Tspan14, Chdh, Cidea, Bub3, Zscan21, Garnl3, Ppp1r3b, Rtl3, Shmt2, Ercc3, Thbs2, Lgals9, Atg9b, Ctsz, Rnf43, Rwdd3, Foxd2, Myt1, Apbb1ip, Dusp15, Cdk18, Trim26, Rhbdf1, Flnc,
Magel2, Marchf8, Fndc1, Parp12, Cep135, Brinp3, Pofut1, Baz2b, Grb10, Dnah12, Cyb5r3, Kctd10, Sytl2, Pfkp, Epb41l4b, Shtn1, Prkg2, Hlcs, Myh3, Shroom1, Vsx2, Hvcn1, Ltbp2, Scml4, Ppp1r26,
Casr, Sgpp2, Ankrd44, Dpysl3, Clec9a, Med12, Tacc2, Ptpro, Ada, Kptn, Fhod3, Tal1, Ncapd2, Sdk1, Fgd3, Nhsl1, Ncam2, Tnfrsf11a, Ccdc88b, Slc6a15, Ifih1, Lgmn, Cbx8, Tnni1, Glp2r,
Wrn, Carhsp1, Col5a3, Vat1, Pcdhb19, Ccdc40, Tgfa, Nckap5, Prkcq, Pafah1b3, Cited2, Srpk3, Aldh1b1, Wdr62, Dmrt3, Il17rb, Xrcc3, Trak2, Syne3, Six3, Tnfrsf13c, Xrcc2, Zdbf2, Rtl8a, Shox2,
Stat6, Stmn1, Arhgap6, Prokr2, Cfap43, Gng4, Vim, Il17ra, Pald1, Tdrd6, Sh3tc2, Sox8, Hhip, Cldn14, Cirbp, Irf7, Zgrf1, Tet1, Ano2, Runx2, Pou4f2, Lcp1, Amotl1, Fgf1, Tradd,
Hebp2, Skor1, Ankrd39, Sstr1, Plxdc2, Wipf1, Aff1, Sema4d, Sh3rf2, Kat2b, Pcdh15, Tcfl5, Wnt3, Gpsm1, Dnah11, Rdx, Galk1, Rhoj, Hacl2, Anapc5, Ccdc136, Zc3hav1, Hoxa2, Depp1, Nup62cl,
Camk2g, Tmem114, Sirt2, Pkd1l3, Abcc1, Ece2, Fam161a, Gsx1, Tmem150a, Angpt1, Vangl1, Dmrt2, Mtss1, Chrna4, Palld, Lrrc3, Foxd1, Cast, Prcd, Cd82, Nfya, Enpp6, Frmd4b, Scn3a, Twist1,
Rai2, Wasf2, Atat1, Cybrd1, Racgap1, Gadd45g, Parm1, Osbpl5, Onecut1, Abca6, Capn5, Arrdc1, Vill, Onecut2, Thbs1, Gap43, Dclk3, Tvp23a, Myo1e, Ssc4d, Timp2, Colgalt2, Slc5a5, Rbms1, Krt12,
Cdr2, Lnx2, Rnd2, Itgb7, Anxa5, Camk2d, Dlx4, Rnf38, Sncaip, Baiap3, Smoc1, Sccpdh, Scrn1, Sema3d, Stc1, Stc2, Gng3, Kif9, Cox6b2, Tmem171, Sox11, Pdzrn3, Tcirg1, Clec14a, Cdkl1,
Lag3, Tbc1d2b, Gpr62, Pld1, Lgals3bp, Tmem245, Slc67a1, Jakmip1, Fan1, Sema3a, Tbl1x, Ilk, Slc9b2, Cdhr1, Slc45a3, Serinc5, Klhl14, Hoxc4, Abca7, Hcn3, Meis1, Camk2n2, Ldlrap1, Pgd, Dcx,
Gnai2, Cobll1, Prss12, Clec1a, Lpar1, Wdr6, Arsb, Nagk, Lhx4, Sbf2, Tmem132e, Cdc45, Bbx, Sec14l4, Cul7, Col2a1, Hoxc6, Stil, Maged2, Plppr1, Mturn, Tet2, Scn7a, Plpp2, Arhgef37,
Dock7, Phactr2, Rnd3, Sstr2, Trmt2b, Slc6a7, Pax2, Ppl, Marcks, N4bp2, Pla2g4a, Hoxa7, Parp4, Efnb3, Ankfn1, Klhl13, Cdkn1c, Foxc1, Tmem232, Eya4, Kazald1, Mindy1, Rasgef1b, Ido2, Tex15,
Plcz1, Fah, Arid5b, Rims2, Wrap73, Clic4, Fchsd1, Folh1, Mad1l1, Cep164, Tmprss5, Gpx1, Heg1, Atp10b, Ubtd2, Abcb6, Scn9a, Flot1, Tbx5, Tfr2, Tekt5, Akr1a1, Psat1, Chtf18, Lin28b,
Adgrv1, Ctnna1, Galnt6, Usb1, Epc1, Col13a1, Brca1, Tmem163, Odad1, Grid2, Fbl, Rsph9, Mob3b, Cfap54, Nfyc, Gprasp2, Arhgap29, Apeh, Tmem252, Cyp27a1, Samhd1, Slc24a1, Usp48, Nfe2l3, Atp10d,
Gjb1, Ntsr1, Arrdc2, Mx2, Prrg3, Tob2, Gsx2, Abca1, Pgm5, Hook2, Nipal3, Psmb10, Cubn, Neo1, Fkbp9, Doc2a, Spint2, Kcnt1, Gpc3, Trim56, Usp6nl, Nmnat3, Lgr5, Letm2, Sfmbt2,
Cnih3, Afmid, E2f2, Map4k4, Hr, Nek5, Otud7b, Tyrp1, Enpp1, Dst, Rnf144a, Tuba1a, Igsf3, Ddx60, Mb21d2, Neurog2, Firre, Nhlh2, Polr2a, Qsox1, Bcl2l11, Gab2, Asl, Sorbs3, Ddx21,
Khnyn, Pla2g4e, Ptpn21, Plagl1, Krt28, Ldlrad3, Mif4gd, Sla, Fzd8, Cdh26, Trim66, Cacna1g, Trpa1, Cobl, Rag1, Zfhx3, Stpg1, Pcdh11x, Arhgef10, Pcdh10, Rhou, Fibin, Tmtc1, Rnf122, Olfm2,
Plekha6, Abcb10, Slc12a7, Zfp28, Serping1, Anln, Greb1l, Tjp2, Wdsub1, Prrg1, Wnt16, Lama2, Col9a2, Fgfr4, Stim1, Tap2, Atp6v1b1, Apod, Flot2, Otogl, Sema6a, Elf1, Syt9, Hoxc13, Scn5a,
Mrgpre, Bscl2, Lad1, Map3k20, Cntn2, Sorcs1, Kat6b, Ppfibp1
